Organism: Rattus norvegicus
Source: Enrichr library DrugMatrix
Set type: genes differentially expressed in rat or human cells and tissues after a compound
Resource: https://ntp.niehs.nih.gov/drugmatrix/

Up-regulated or higher (315):
Abcb11, Abcb6, Abcc6, Acaa1b, Acad8, Acadl, Acadvl, Acsl4, Actl6a, Acy1, Adamtsl4, Adh1c, Adh4, Adss2, Akr1a1, Akr1d1, Akr7a3, Alad, Alb, Anapc11, Anapc15, Aox1, Apoa1, Apoe, ARD1,
Arf5, Arl4a, Asgr2, Aspg, Tat, Atp5mc2, Atp6v1c1, Azgp1, Baat, Babam2, Baz1b, Bloc1s2, Bri3, Bsg, C18h18orf32, C1qa, C1qb, C5h1orf210, C9, Cc2d1b, Ccdc17, Ccng1, Ccs, Cd302, Cd63,
Cdkn1a, CES5, Churc1, Cib1, Cideb, Cisd3, Clk4, Clpp, Clu, Cmbl, Col18a1, Comtd1, Copb2, Cope, Cops4, Cops9, Cox14, Cox17, Cpn1, Ctdsp1, Cyb5a, Cyp2c22, Cyp2c6, Cyp2e1, Cyp3a18,
Cyp3a23-3a1, Cyp7a1, Dcn, Dctpp1, Ddx1, Dhrs1, Uox, Eef1b2, Eif2s1, Eif3g, Eif4a1, Eif5, Enpp2, Epcam, Ephx1, Ephx2, Erp29, Etf1, Exosc4, F5, Fam162a, Fbxw5, Fcgrt, Fcna, Fkbp11,
Fkbp1a, Ftcd, Fth1, Gadd45a, Gars1, Gda, Gnb1, Gpnmb, Grhpr, Grpel1, Gsr, Gss, Gsta2, Gstm1, Gsta3, Gstp1, Gstt3, Gtf2b, Guk1, Haao, Hal, Hcfc1r1, Hexa, Higd2a, HIST1H4B, Hpn,
Hprt1, Hrg, Hsd17b2, Hspa8, Hspb8, Hspe1, Iah1, Id1, Id3, Igfbp2, Itm2c, Jade1, Katnbl1, Khk, Klc4, Pnp, Klkb1, Lamp1, Lamtor1, Larp7, Lgals3bp, Lsr, Maml3, Manba, Mat1a,
Mat2b, Mbd3, Mbl1, Mcee, Mfge8, Mgmt, Mgst1, Mpc1, Mpst, Mrpl10, Mrpl28, Mrpl32, Mrps12, Mrps24, Mrps25, Mst1, Mtarc1, Mtarc2, Myd88, Myh9, Naxe, Ncln, Ndufa5, Ndufb8, Ndufs7,
Nedd4, Nedd8, Nhej1, Nipsnap1, Nit1, Nme3, Nme6, Npc2, Nr0b2, Nrbp2, Nsmce1, Nudt16l1, Odc1, Ostf1, Pemt, Phlda3, Pip4p1, Pkig, Plaat3, Plau, Plk2, Pnpt1, Pold4, Polr2c, Polr2i,
Ppp1ca, Ppp1cc, Ppp4r3a, Prdx1, Prdx4, Prkag1, Prkd3, Proc, Prodh2, Prph, Psma4, Psmb10, Psmb3, Psmb7, Psmb9, Psmc4, Psmd12, Psmd13, Psmd3, Psmd4, Psmd6, Psme1, Ptgis, Ptgr1, Pts,
Puf60, Rab11a, Rbm25l1, Rdh5, Rexo2, RGD1561181, Rmi1, Rnaset2, Rnf139, Rnh1, Rpl18, Rpl21, Rpl39, Rps10, Rps15, Rps17, Rps19, Rps3a, Rps6, RT1-Da, RT1-DMb, Rufy3, Sae1, Samm50, Sar1b,
Sdhb, Sds, Selenow, Septin2, Serpina10, Serpind1, Skap2, Slc17a5, Slc22a18, Slc22a7, Slc25a10, Slc25a33, Slc27a2, Slc2a2, Slc39a4, Slpi, Sparc, Spc24, Spcs3, Srsf5, Stat2, Sulf2, Taldo1, Tbca, Tcea3,
Timm13, Tle5, Tmem134, Tmem14c, Tmem176a, Tmem205, Tmem223, Tmem256, Tmem50a, Tmpo, Tmt1a, Tnf, Tnfrsf9, Tor1a, Tpsb2, Tpt1, Trap1, Trappc6a, Tsku, Tst, Ttn, Tuba1b, Tubb4b, Tyrobp, Ubl4a,
UGT1A6, Unc50, Unc5a, Urah, Use1, Uso1, Usp2, Usp3, Usp5, Vps25, Vps29, Vps36, Wfdc2, Ypel3

Down-regulated or lower (285):
Nudt4, Egfr, Cd14, Lamp2, Secisbp2l, Nnt, Fbp1, Dpyd, Sult1e1, Hsbp1, Idi1, Apoa2, Fabp1, Cisd1, Rbp1, Ugp2, Ubl3, Hsd17b6, Zc3h15-ps3, Selenop, Atp5mc1, Tmem150a, Hao2, Hmga2, Enpp3,
Ang, Arf4, Serpina3c, Hibadh, Cyp1a2, Smim14, Papss2, Apoc1, Pxmp2, Fads1, Psma5, Dcaf4, Ethe1, Pdia4, Rab5if, Uqcrc2, Ahcy, Dstn, Son, Park7, Sigmar1, Rcbtb2, Rpl6, Ankrd13c, Ndfip1,
Dgat2, Echs1, Sc5d, G0s2, Hnrnpm, C2, Atp5f1c, Nptxr, Cbs, C4bpa, St3gal6, Ndufv2, Aadac, Chpt1, Ndufa3, Nsdhl, Itih3, Pah, Nt5e, Apcs, Tram1, Lhpp, G6pc1, Cdh1, Stac3,
Cdc50a, Nfib, Nipsnap3a, Rps20, Crot, Rdh16, Tgoln2, Ebp, Cpq, Icam1, Otc, C1qbp, Tmem183a, Ldhal1, Rpsa, Calm2, Marchf6, Dio1, Slc19a2, Uqcrh, Hacl1, Comt, Agt, Slc6a13, Rcl1,
Glod5, Cept1, Aif1, Vps51, Plpp3, Tmed9, Ccl6, Itih4, Papolb, Nupr1, Sdf4, Emc3, Vdac3, Pttg1ip, Pecr, Sypl1, Atp5f1a, Hp, Perp, Txn1, Osgin1, Cavin3, Oaf, Pon1, C1s,
Stt3b, Retsat, Akap4, Notch2, Tsc22d1, Manf, LOC120101643, Gc, Kmo, Hmgb1, Sult1a1, Lipc, Vegfa, Csad, Sec11c, Slco2b1, Popdc2, Cdo1, C4bpb, Phb2, Adipor2, Ces1c, Cth, Sult2a1, Sts,
Bckdhb, Gck, Atp5mf, Cela1, Luc7l2, Fgb, Slc25a30, Id2, Glul, Tmed2, Pgk1, Rpl23, Upb1, Ece1, Snx3, Aldh6a1, Dhtkd1, Acss2, Mrpl41, Serpina3n, Clp1, Smpd1, LOC690768, Inhbe, Aadat,
Apoa5, Fasn, Fmo3, Fmo1, Selenof, Ddx6, Ndufb5, Acox2, Msmo1, Ltap1, LOC120102456, Ei24, Pabir1, Adora3, Insig2, RGD1565889, Dcxr, Wbp1l, Kynu, Dnajb9, P4hb, Cp, Atp5mc3, Kctd6, Sephs2,
Scp2, Sert1, Pon2, Mrps7, Slc10a1, Havcr1, Rbm39, Pck1, Cfi, Atp6v0b, Pigr, Serpina3m, Map2k5, Clta, Gckr, Rpl10, Gbe1, Gpat4, Cyp51, Pgrmc1, Gjb1, Rnf130, Cyp2a2, Gamt, Vtn,
Clpx, Atp5pb, Zfand6, Nrep, Pdia3, Acsl1, Nr1h4, Slc25a25, Vmp1, SULT1C1, Pcca, Akr1c14, C3, Isca2, Nlgn2, Timm10, Ldha, Lyplal1, Pcbp1, Gnmt, Canx, Tacr1, Acly, Rps8, Fetub,
Maob, Ppp1r3c, As3mt, Zfp36l1, Hadh, Sdhd, Gk, Bcap31, Ibsp, Rida, Pgrmc2, Snw1, Ddc, Hspa5, Hsd17b12, Ctsc, F10, Adtrp, Vkorc1, Immt, Avpr1a, Rnase4, Cmpk1, Macrod1, Lman1,
Cd74, Acox1, Rarres2, Cxcl12, Cxxc5, Fahd1, Cyp2c11, RGD1565157, Asgr1, HSD3B

Gene list: N-Nitrosodiethylamine-34 mg/kg in Saline-Rat-Liver-5d
